CPC019 A549 24H-BRD-K00007652-10.0
Homo sapiens, Enrichr library LINCS L1000 Chem Pert

Set type: genes differentially expressed after treatment with a drug or compound
Resource: https://clue.io/

Up-regulated or higher (74):
- AGRN (agrin)
- TBC1D1 (TBC1 domain family member 1)
- HEBP1 (heme binding protein 1)
- TPI1 (triosephosphate isomerase 1)
- LHCGR (luteinizing hormone/choriogonadotropin receptor)
- UTP25 (UTP25 small subunit processome component)
- MEAK7 (MTOR associated protein MEAK7)
- CLCA2 (chloride channel accessory 2)
- THRA (thyroid hormone receptor alpha)
- DDIT4 (DNA damage inducible transcript 4)
- CCND2 (cyclin D2)
- FRMPD1 (FERM and PDZ domain containing 1)
- CRBN (cereblon)
- LAMC3 (laminin subunit gamma 3)
- HLTF (helicase like transcription factor)
- COPZ2 (coat protein complex I subunit zeta 2)
- KDM4C (lysine demethylase 4C)
- CEP76 (centrosomal protein 76)
- KCNJ9 (potassium inwardly rectifying channel subfamily J member 9)
- APAF1 (apoptotic peptidase activating factor 1)
- ENDOU (endonuclease, poly(U) specific)
- IFT122 (intraflagellar transport 122)
- IL11RA (interleukin 11 receptor subunit alpha)
- XBP1 (X-box binding protein 1)
- PIN1 (peptidylprolyl cis/trans isomerase, NIMA-interacting 1)
- CANX (calnexin)
- HEMK1 (HemK methyltransferase 1, mitochondrial release factors N(5)-glutamine)
- CDH3 (cadherin 3)
- COPZ1 (coat protein complex I subunit zeta 1)
- HLF (HLF transcription factor, PAR bZIP family member)
- IKBKB (inhibitor of nuclear factor kappa B kinase subunit beta)
- MAPKAPK5 (MAPK activated protein kinase 5)
- CDV3 (CDV3 homolog)
- IKBKE (inhibitor of nuclear factor kappa B kinase subunit epsilon)
- ATP6V0A1 (ATPase H+ transporting V0 subunit a1)
- CCL18 (C-C motif chemokine ligand 18)
- ULK2 (unc-51 like autophagy activating kinase 2)
- FGFR4 (fibroblast growth factor receptor 4)
- CCR9 (C-C motif chemokine receptor 9)
- P2RY2 (purinergic receptor P2Y2)
- HOMER2 (homer scaffold protein 2)
- HNRNPAB (heterogeneous nuclear ribonucleoprotein A/B)
- ALDH3A1 (aldehyde dehydrogenase 3 family member A1)
- SH3BP5 (SH3 domain binding protein 5)
- ARHGEF4 (Rho guanine nucleotide exchange factor 4)
- NRXN2 (neurexin 2)
- ACAA2 (acetyl-CoA acyltransferase 2)
- CARMIL1 (capping protein regulator and myosin 1 linker 1)
- SYTL2 (synaptotagmin like 2)
- ATG4A (autophagy related 4A cysteine peptidase)
- SLC5A6 (solute carrier family 5 member 6)
- ETAA1 (ETAA1 activator of ATR kinase)
- AKR1B1 (aldo-keto reductase family 1 member B)
- KDELR2 (KDEL endoplasmic reticulum protein retention receptor 2)
- CDC14B (cell division cycle 14B)
- COL4A3 (collagen type IV alpha 3 chain)
- NOX1 (NADPH oxidase 1)
- IL12A (interleukin 12A)
- ITGA4 (integrin subunit alpha 4)
- XRCC4 (X-ray repair cross complementing 4)
- ITPR1 (inositol 1,4,5-trisphosphate receptor type 1)
- TADA3 (transcriptional adaptor 3)
- IDS (iduronate 2-sulfatase)
- LINC00574 (long independently transcribed non-coding RNA 574)
- MEST (mesoderm specific transcript)
- CCDC30 (coiled-coil domain containing 30)
- PRKX (protein kinase cAMP-dependent X-linked catalytic subunit)
- ABCA6 (ATP binding cassette subfamily A member 6)
- PARD3 (par-3 family cell polarity regulator)
- CCKAR (cholecystokinin A receptor)
- ABCF2 (ATP binding cassette subfamily F member 2)
- CACNA1I (calcium voltage-gated channel subunit alpha1 I)
- FAM149B1 (family with sequence similarity 149 member B1)
- USP22 (ubiquitin specific peptidase 22)

Down-regulated or lower (39):
DNAH9, CDK16, GM2A, FAM13A, YWHAE, ZNF83, CALCRL, CUL9, PPP1R17, RSU1, CRB1, GAPDH, PSMA7, CRYZ, GABRA4, ATP2C1, SYPL1, CELA2B, CASKIN2, EP300, GAR1, ZNF862, SESN1, ZNF821, CYP3A43,
ZNHIT2, LSR, RAB31, WASF3, CD81, BLK, SLC2A6, B3GALT1, CLN3, ZNF10, USP14, ZWINT, ZNF783, ZXDB
